Organism: Homo sapiens
Source: Harmonizome dataset LINCS L1000 CMAP Signatures of Differentially Expressed Genes for Small Molecules
Set type: small molecule perturbation
Association: gene-small molecule associations by differential expression of gene following small molecule perturbation
Measurement: gene expression by L1000 assay

Increased expression (32):
1060P11.3, ABL1, ACOT9, ADIRF, ALDOB, ANXA4, ATF5, CD24, CD55, CEP57, CHN1, CLU, FBP1, FBXO11, H1-2, H2AC6, H2BC12, H2BC12L, H2BC7, HOPX, HPGD, MAFF, ORC1, PITPNC1, PLPP3,
PPL, PRKACB, SDC4, SLC1A1, SLC38A1, TFPI, TMEM158

Decreased expression (36):
ALDH1A1 ARHGDIB CCL2 CCNB1 CX3CR1 CYBA EGR1 FMO2 FOSB FZD7 GAS1 GRIA2 HNRNPH1 KCTD12 KRT14 KRT23 LAPTM5 NCALD NR2F2 NRN1 PADI2 PCNA PLEKHB1 PLK1 PROM1
RARRES1 RNF167 SCGB2A2 SFRP4 SNAP25 SNRPB STMN1 TAC1 TCN1 TNFSF10 TUBB6

Gene list: BRD-K64800655_PHA-793887_SKBR3_24_h_0.04_um
